CPC001 PC3 6H-zk 164015-10.0
Homo sapiens, Enrichr library LINCS L1000 Chem Pert

Set type: genes differentially expressed after treatment with a drug or compound
Resource: https://clue.io/

Up-regulated or higher (44):
- CEP76 (centrosomal protein 76)
- CALHM2 (calcium homeostasis modulator family member 2)
- AAGAB (alpha and gamma adaptin binding protein)
- CCR9 (C-C motif chemokine receptor 9)
- AQP1 (aquaporin 1 (Colton blood group))
- CDHR1 (cadherin related family member 1)
- RB1 (RB transcriptional corepressor 1)
- CHD3 (chromodomain helicase DNA binding protein 3)
- CFH (complement factor H)
- OR2B2 (olfactory receptor family 2 subfamily B member 2)
- CLDN7 (claudin 7)
- JMJD7 (jumonji domain containing 7)
- CDH3 (cadherin 3)
- ATXN10 (ataxin 10)
- DTL (denticleless E3 ubiquitin protein ligase adapter)
- ARID5A (AT-rich interaction domain 5A)
- ADCY2 (adenylate cyclase 2)
- C2CD5 (C2 calcium dependent domain containing 5)
- PTPRO (protein tyrosine phosphatase receptor type O)
- ARAP2 (ArfGAP with RhoGAP domain, ankyrin repeat and PH domain 2)
- PHKB (phosphorylase kinase regulatory subunit beta)
- CAPRIN1 (cell cycle associated protein 1)
- FERMT2 (FERM domain containing kindlin 2)
- GRM4 (glutamate metabotropic receptor 4)
- PTPRC (protein tyrosine phosphatase receptor type C)
- CALY (calcyon neuron specific vesicular protein)
- SMC1A (structural maintenance of chromosomes 1A)
- PTK2B (protein tyrosine kinase 2 beta)
- BCL10 (BCL10 immune signaling adaptor)
- APOE (apolipoprotein E)
- ADH5 (alcohol dehydrogenase 5 (class III), chi polypeptide)
- CRY2 (cryptochrome circadian regulator 2)
- CRTC3 (CREB regulated transcription coactivator 3)
- ABCF2 (ATP binding cassette subfamily F member 2)
- CASKIN2 (CASK interacting protein 2)
- ABCA4 (ATP binding cassette subfamily A member 4)
- EMC7 (ER membrane protein complex subunit 7)
- AMZ2 (archaelysin family metallopeptidase 2)
- FAM149B1 (family with sequence similarity 149 member B1)
- ADAM20 (ADAM metallopeptidase domain 20)
- TLE6 (TLE family member 6, subcortical maternal complex member)
- ASRGL1 (asparaginase and isoaspartyl peptidase 1)
- EHD1 (EH domain containing 1)
- ELK4 (ETS transcription factor ELK4)

Down-regulated or lower (9):
ARHGAP33, BABAM2, BMP7, CLEC7A, EIF5A, GJD2, HBB, ITIH4, KRT19P2
